# CPC005 MCF7 6H-fluocinolone acetonide-10.0

Organism: Homo sapiens
Source: Enrichr library LINCS L1000 Chem Pert
Set type: genes differentially expressed after treatment with a drug or compound
Resource: https://clue.io/

Up-regulated or higher (75):
SIGLEC8, CCDC30, KCNK7, DNMT1, HSPA13, GATA3, CTNNAL1, LIMCH1, UBR7, LONP2, GTPBP8, PPBP, CLEC16A, MARS1, ZNF407, IFT122, ECPAS, KHDRBS3, PRR16, KERA, CCKBR, AAGAB, TAFAZZIN, MAU2, GOLT1B,
ATP6V0A1, APOF, PRY, KLHL26, OGT, FSD1, PATJ, FBXO11, SHTN1, ATP2A3, TAPBPL, DYNC1LI2, KRT19P2, OASL, YME1L1, PRPF18, MAPKBP1, POLD4, OSBPL7, NPRL3, SFRP1, CYP1A2, COL4A3, INO80B, AASS,
MARCKS, PRKX, SPICE1, NPR1, GNG5, PIGF, CAPRIN1, ABCC5, QKI, CYP2E1, LAMP2, ANGPT2, CDC42EP4, MVB12B, KAT7, ZNF646, COMMD8, GFUS, EPHX2, PGGT1B, PGAM1, LGR4, MRM2, PSME4, AQP7

Down-regulated or lower (38):
- EHMT1 (euchromatic histone lysine methyltransferase 1)
- PTGS1 (prostaglandin-endoperoxide synthase 1)
- CIB2 (calcium and integrin binding family member 2)
- TP53BP1 (tumor protein p53 binding protein 1)
- AP1M2 (adaptor related protein complex 1 subunit mu 2)
- NTRK2 (neurotrophic receptor tyrosine kinase 2)
- IGFBP2 (insulin like growth factor binding protein 2)
- CADM4 (cell adhesion molecule 4)
- CACNB1 (calcium voltage-gated channel auxiliary subunit beta 1)
- ATP6V0A2 (ATPase H+ transporting V0 subunit a2)
- CPNE3 (copine 3)
- CASP1 (caspase 1)
- PLEKHH3 (pleckstrin homology, MyTH4 and FERM domain containing H3)
- CCHCR1 (coiled-coil alpha-helical rod protein 1)
- RALGDS (ral guanine nucleotide dissociation stimulator)
- CCDC33 (coiled-coil domain containing 33)
- PLEKHJ1 (pleckstrin homology domain containing J1)
- CCL18 (C-C motif chemokine ligand 18)
- ESS2 (ess-2 spliceosome associated protein)
- ADRB2 (adrenoceptor beta 2)
- CREB3L1 (cAMP responsive element binding protein 3 like 1)
- CAV2 (caveolin 2)
- ATG3 (autophagy related 3)
- EBP (EBP cholestenol delta-isomerase)
- ATG9A (autophagy related 9A)
- DSCR4 (Down syndrome critical region 4)
- PVRIG (PVR related immunoglobulin domain containing)
- DHRS2 (dehydrogenase/reductase 2)
- ADRB3 (adrenoceptor beta 3)
- C6orf62 (chromosome 6 open reading frame 62)
- ARPP19 (cAMP regulated phosphoprotein 19)
- ADM (adrenomedullin)
- PLXND1 (plexin D1)
- AFF1 (ALF transcription elongation factor 1)
- CNTLN (centlein)
- ITFG1 (integrin alpha FG-GAP repeat containing 1)
- ADSS2 (adenylosuccinate synthase 2)
- CAT (catalase)
